Set: CPC007 A549 6H-ncgc00165289-01-10.0
Species: Homo sapiens
Database: Enrichr library LINCS L1000 Chem Pert
Set type: genes differentially expressed after treatment with a drug or compound
Resource: https://clue.io/

Up-regulated or higher (76):
ADSL, AHNAK, AHR, ALDH9A1, ALDOA, ALPK3, AMDHD2, ANK1, APBA1, APEH, APLNR, ARIH1, ASMT, ATP11B, ATP2B1, ATP5F1D, ATP6V1D, ATXN10, BAHCC1, BBS4, BBS9, BCL10, BHLHE40, BIRC2, BMP10,
C1orf35, CACNB1, CAPG, CARMIL1, CASKIN2, CCKAR, CD86, CDC40, CDC45, CDX1, CELF2, CEP76, CHCHD7, CLDN7, CLEC1B, CPN2, CRBN, CREB1, CTBP2, CYP51A1, DICER1, DMWD, DPF2, DSC3, EMC7,
EPOR, ERAP1, GARRE1, GATD3, GNL3L, GPATCH1, GPRASP3, HEBP1, HES1, HLTF, HOMER2, HOXA11, HS2ST1, KXD1, MAP2K2, MEST, MSRA, NOS3, PCK2, PHKB, PYY, REEP5, SPIDR, TLE6, XBP1,
ZSCAN5A

Down-regulated or lower (21):
RNMT, RECK, ZNF79, TMED10, FKBP4, PTK2B, ZNF787, ZNHIT3, OXCT1, NUS1P3, PLCB3, ZNHIT6, ZNHIT2, ZNF783, DDB2, PTPN21, RRAGA, FN1, MELK, KDELR2, ANAPC5
